LJP005 HEPG2 24H-PF-431396-10
Homo sapiens, Enrichr library LINCS L1000 Chem Pert

Set type: genes differentially expressed after treatment with a drug or compound
Resource: https://clue.io/

Up-regulated or higher (192):
ACBD3, ACKR3, ADGRF5, AKAP8, ALDH1A3, ALDH5A1, ALDH6A1, ANGPTL2, ANK3, ANOS1, APLP1, APOE, APPBP2, AREG, ARPP19, ASAH1, ATP6V1D, C1QA, C1QB, CALD1, CD14, CD163, CD24, CD47, CD52,
CDC42BPA, CDC50B, CEACAM6, CELF2, CERS6, CGRRF1, CHI3L1, CLEC11A, CLEC2B, COL11A1, COL5A2, COL6A3, COLEC12, CPM, CREG1, CRISP3, CRTAP, CTSB, CTSL, CXCL13, CXCL8, DCTD, DEFA4, DNTTIP2, DYRK2,
ECM1, EDN1, EEF1A2, ENPP2, EPAS1, EPCAM, EPHX1, ESRP1, F8, FCGR1BP, FOXJ3, FOXO1, FRS2, FUBP1, FZD7, GAA, GADD45A, GNS, GOLGA8H, GPM6A, GPNMB, GPX3, GULP1, H1-2, HBEGF,
HLA-B, HLA-C, HLA-DQA1, HLA-DQB1, HLA-E, HSP90B1, IFITM1, IGF1, IL6ST, INHBB, INSM1, ISG15, JMJD1C, KCNAB1, KLK10, LGMN, MACROH2A1, MAFB, MAN2B1, MAP7, MATN2, MBP, MCUR1, MDM2, ME1,
METRN, MIR22HG, MLF1, MME, MS4A4A, MYO6, NEBL, NPIPB3, NR1D2, NR4A2, NRP1, OLFML3, OPHN1, OS9, OSBPL1A, PBX3, PCLO, PDE10A, PDGFD, PDGFRA, PDIA5, PDK4, PEG3, PER2, PER3,
PERP, PLAGL1, PLCB4, PPT1, PRKCH, PROS1, PTN, PTP4A2, RAB25, RABGAP1L, RALGDS, RCAN1, RGCC, RHOA, RIOK3, RNF11, RUBCNL, RUNX1T1, SCARB2, SCD5, SCGB2A2, SCNN1A, SCPEP1, SELENOP, SELENOW,
SEMA3A, SEMA3C, SEPTIN4, SERPINA1, SERPINF1, SERTAD2, SESN1, SFRP4, SH3YL1, SHTN1, SPAG9, SPARCL1, SPINT2, SPP1, TCFL5, TENT5A, THBD, THBS1, THY1, TKTL1, TMEM45A, TRIB2, TSPAN3, TSPAN31, TSPAN4,
TSPAN7, TTC3, TUSC3, TXNIP, TYROBP, VAMP8, VSIG4, VWF, WIF1, WT1, XIST, YTHDF1, ZBTB43, ZFPM2, ZNF264, ZNF331, ZNF91

Down-regulated or lower (92):
MEGF9, BAZ1A, HMGCS1, SPTSSA, IGLV2-23, CPA3, MYBL1, POU2AF1, ST6GAL1, H2AX, CLTA, ADGRG2, TBP, S100P, TOP2A, CMAHP, PYGB, TMEM97, SAP30, IGHM, TBL1X, FADS1, CCNA2, TRAPPC3, ITGA6,
NETO2, MRPS12, GLDC, DNAJB1, ATP10D, GNE, SLC16A3, PSMG1, FDFT1, TNFRSF17, CDC20, ERBB2, SYNE3, ECD, NMI, LMO2, ATP1B1, SUV39H1, RBPMS, DCK, LGALS1, IGKV1-5, SIAH2, ELP1, DUSP5,
SRP54, JCHAIN, MSMB, DCPH1, CLIC4, IGLJ3, ELOVL2, IGF1R, DNAJA1, STAT6, POP4, CASP7, CEBPA, MRPL12, FEN1, MYC, TNFSF10, MGAT2, ECT2, PIP4K2B, SKP2, HK2, WNT5A, VCAN, UBE3C,
IGL, HSPA8, SPTBN1, PMM2, CCN3, TSPYL5, MELK, XBP1, SPOCK1, GLOD4, EAPP, LTF, IGKC, IGKV4-1, GLRX, LASP1, PNP
